# RBM22 (DataSet_02_92)

Organism: Homo sapiens
Source: KnockTF
Method: differential expression after knockdown or knockout of a transcription factor or cofactor; direction is not given

Most changed genes, in the source's order (500):
HSPA6, PSG3, SERPINB2, IFI16, PSG9, SCN7A, RAB27B, DOCK10, MAP3K5, CD163, VSIG1, KCNAB1, CDH6, HABP2, LINC03040, TMEM156, LOC100133920, KRT17, SNORD22, SOX2, LYPD1, SLC12A3, GULP1, CPA4, ARL4C,
DNAI3, RAB3C, TAL1, CD33, NCF2, CHRNB2, ADAMTS17, ADAMTS9, EXPH5, IYD, KCNE4, MCTP1, HDAC9, CYP2B6, TINAG, SPOCK1, RFPL4A, MITF, CXCR2, TGFB2, ANO2, NRG1, IZUMO1, MSN, PTPRT,
CCDC70, HECW2, ACTG2, B3GALT5, OLAH, RASGRP3, LDB2, PHOSPHO1, LOX, COL11A1, CRYBB2, ATP8A2, TNF, COL6A3, TRPS1, EGR4, CNDP1, CD300C, MMP3, PSG11, ARL14, SLC17A3, GARIN1B, H19, PRSS22,
RSPH10B2, ABCA12, EREG, HRH1, ELOVL4, SRI, RIPOR2, CCR7, GNA15, ETS1, SP140, SH3RF3, KLHL4, GEM, CXCR4, NR4A2, FABP6, CDC42EP3, DNMT3L, NAV3, NID2, PRICKLE1, BCL2A1, ABCA13, ARSJ,
TMOD2, PLA1A, ANOS1, MAP1A, VGF, ANO4, TM4SF18, UGT2B15, C8orf48, IL33R, COL12A1, GABBR2, LAMB3, RGS17, MAP7, COMP, GPD2, ADAMTS16, OLFML2B, DSCAM, S100A5, DNM3, NOSTRIN, HTR1D, HOXD1,
CNN1, DUSP5, SPINK1, CACNA1G, EPHA4, KLHL29, AQP1, ASB2, IL11, KRT15, COL17A1, DISP2, ZP1, SAMD12, SLC16A12, CAND2, RGR, CTNND2, LRATD1, SFRP1, HSPB8, KRTAP3-1, TFEC, FAM99B, FLJ21408,
RTN1, LOC200772, CD79B, IL20RA, KIF1A, IGFN1, MYOM2, PCDHA11, CDKN2B, ATP1A2, PHF21B, SNCAIP, CRYGN, PROM2, KSR2, SOCS2, CDH10, FAM171B, G0S2, GNG12, TNFRSF11B, UROC1, PRL, SYCP2, CHST11,
IGFBP1, LCN15, HLA-DQB1, POU2F2, IL23A, CLIP4, INA, ESAM, BMP2, AQP3, ALPK3, DNAAF8, KLF8, CGB7, ALOXE3, FAM99A, CHAD, ASPDH, RND3, JCAD, CPA2, TLR4, GAD1, PTPN7, GABRB3,
TRIM72, PSORS1C1, MUC12, VGLL3, PCNX2, HLA-DOA, CHRNA1, CATSPERG, TPPP2, ARHGDIB, EGR2, RSPH10B, IFI27, PRKG2, CST5, PEAR1, C6orf15, PTHLH, PRDM1, CDH17, RUNX2, RASL11B, P4HA3, PKD1L1, FBXL7,
HLA-DRB5, OTOAP1, MIXL1, LETM2, EMP3, C3orf52, TENT5B, FEZ1, PRICKLE2, B3GNT5, LOC153910, XIRP2, SHROOM3, MPP4, MDGA1, BOC, NPAS3, GPR61, KLHDC8A, PRKCB, DNAH10, LOC388242, CSF3, FHAD1, FSIP2,
KIF26B, UPK3A, HOXC13, HS6ST2, TMEM125, IGLON5, RUNDC3A, AMOTL1, TSPAN11, CDKN2C, MACC1, TMSB4X, EPHB6, TMCC2, DUSP4, UGT2B11, SFRP5, SSPN, HEY2, RASGEF1B, PRSS23, DGKI, SLC25A34, RASEF, C3AR1,
TAGLN3, SIGLEC14, PPP1R14A, GBP3, ANXA3, AGXT, CHRNB4, GPR132, CLTRN, IL31RA, SLC4A4, CLDN6, KRT31, MAFB, CLCF1, C21orf58, C2CD4C, RASSF2, CA2, GPR161, HYDIN, HES5, SERPINB8, MYOF, PMEPA1,
TMEM158, LTB, TUBB1, TUBA1A, HOXC8, TFPI2, TEX14, POU3F1, AGBL4, ARC, KRT42P, CD3D, RAB25, SLC28A1, TTC9, CLDND2, RARB, UGT1A1, AGPAT4, KRT13, CREB5, AREG, HCST, BATF, RGS9,
STMN4, LRRN4, XG, LOC100422737, CD44, GLI1, SOX4, TMEM151B, IGFBP6, SPP1, F2RL1, TMEM92, SYN1, MYO3B, CRMP1, TBX18, REM2, GRIP2, LGI4, NFASC, SPTA1, PRSS12, CSMD3, CD300A, S100A11,
PLK2, COX4I2, KRT7, HPGD, TIE1, SPINK5, IL10, SYNPR, BCAR4, IP6K3, MYEOV, GLIS3, VCAN, DNAH7, REN, CFAP20DC, KCTD19, DACT3, C8B, SPMIP6, PTPRE, PLAU, NEXN, NTNG1, DEPP1,
THSD4, FOLR3, COL3A1, CDKN2A, CHRNA9, SPOCD1, GALNT7, SLC22A7, TSPOAP1, TRAF3IP3, GABRA3, MCF2L2, SLC1A1, SEC14L4, SNCA, ZFYVE28, ODAPH, GOLM1, METRNL, SLC13A3, TMEM82, SIPA1L2, ANKRD1, EOMES, BDNF,
TROAP, MTMR11, CDHR5, RAC2, CLDN2, CAPN2, NXNL2, RHCE, SEL1L3, PMAIP1, KCNQ5, ZNF423, FAM89A, FGFR2, GGNBP1, RORC, PSTPIP2, SNPH, GPM6B, PLVAP, LGR6, CCR1, FOXL1, RGMA, CSMD1,
FAM131C, PRR20D, PIF1, RPLP0P2, SETD7, CACNB3, WIPF1, CTLA4, KLF6, SPATA12, PAEP, SPAG5, DEFB1, SLC7A7, CPSF4L, TOP2A, RIMS4, ZNF114, LYSMD2, TNFSF15, RTL9, GRIP1, LRRK1, GRID1, MKI67,
FA2H, MAGEA9B, H2BC6, FRMD5, SCGN, PHLDA2, PPP1R3B, HS3ST5, CLSTN2, FBXO43, TMPRSS3, CCIN, FXYD1, CCN1, EFNB2, CTXN1, CGREF1, TSPAN5, TSPAN32, HOXA11, HMMR, VANGL2, WLS, NOS2, LAMC2,
IGSF9, GATA5, PDE6A, RSAD2, SLCO5A1, FGF2, ZNF385D, PLCL2, CLDN14, S1PR3, GCGR, AURKB, TMEM40, WNT6, PPARGC1A, ASPM, CXCL2, TGFBR3, FANK1, ITGA3, KIFC1, MYL7, TUBAL3, C6orf141, RASD1
